ethambutol-1481
Homo sapiens, Harmonizome dataset CMAP Signatures of Differentially Expressed Genes for Small Molecules

Set type: small molecule perturbation
Association: gene-small molecule associations by differential expression of gene following small molecule perturbation
Measurement: gene expression by microarray

Increased expression (99):
- RECQL5 (RecQ like helicase 5)
- MYH15 (myosin heavy chain 15)
- ANP32A-IT1 (ANP32A intronic transcript 1)
- BTG3 (BTG anti-proliferation factor 3)
- PLIN2 (perilipin 2)
- DNAL4 (dynein axonemal light chain 4)
- NMT2 (N-myristoyltransferase 2)
- TTC38 (tetratricopeptide repeat domain 38)
- N4BP3 (NEDD4 binding protein 3)
- RETREG1 (reticulophagy regulator 1)
- NCAPH2 (non-SMC condensin II complex subunit H2)
- AP3D1 (adaptor related protein complex 3 subunit delta 1)
- DMPK (DM1 protein kinase)
- CD48 (CD48 molecule)
- WNT6 (Wnt family member 6)
- TSPAN9 (tetraspanin 9)
- PLEKHS1 (pleckstrin homology domain containing S1)
- ODAD2 (outer dynein arm docking complex subunit 2)
- ADORA3 (adenosine A3 receptor)
- GK (glycerol kinase)
- MBNL2 (muscleblind like splicing regulator 2)
- ALDH4A1 (aldehyde dehydrogenase 4 family member A1)
- SLC6A8 (solute carrier family 6 member 8)
- RNF122 (ring finger protein 122)
- MBD1 (methyl-CpG binding domain protein 1)
- LOXL3 (lysyl oxidase like 3)
- ADAM28 (ADAM metallopeptidase domain 28)
- ELP6 (elongator acetyltransferase complex subunit 6)
- MMP14 (matrix metallopeptidase 14)
- PPP2R5B (protein phosphatase 2 regulatory subunit B'beta)
- XYLT1 (xylosyltransferase 1)
- PPARD (peroxisome proliferator activated receptor delta)
- CEP41 (centrosomal protein 41)
- MLLT10 (MLLT10 histone lysine methyltransferase DOT1L cofactor)
- LMAN1 (lectin, mannose binding 1)
- SOS2 (SOS Ras/Rho guanine nucleotide exchange factor 2)
- DNAJA4 (DnaJ heat shock protein family (Hsp40) member A4)
- ZFP36L2 (ZFP36 like 2 zinc finger CCCH-type)
- ERCC2 (ERCC excision repair 2, TFIIH core complex helicase subunit)
- TNFRSF8 (TNF receptor superfamily member 8)
- PLCD1 (phospholipase C delta 1)
- PPIA (peptidylprolyl isomerase A)
- HDAC11 (histone deacetylase 11)
- DOK2 (docking protein 2)
- E2F4 (E2F transcription factor 4)
- LSS (lanosterol synthase)
- PLEKHF1 (pleckstrin homology and FYVE domain containing 1)
- RTEL1 (regulator of telomere elongation helicase 1)
- SLC13A3 (solute carrier family 13 member 3)
- TADA3 (transcriptional adaptor 3)
- EWSR1 (EWS RNA binding protein 1)
- BGN (biglycan)
- TAOK2 (TAO kinase 2)
- SOX2 (SRY-box transcription factor 2)
- TMT1A (thiol methyltransferase 1A)
- NOL10 (nucleolar protein 10)
- BCL2L10 (BCL2 like 10)
- KATNB1 (katanin regulatory subunit B1)
- KCNH1 (potassium voltage-gated channel subfamily H member 1)
- GRK2 (G protein-coupled receptor kinase 2)
- MSI1 (musashi RNA binding protein 1)
- PKNOX2 (PBX/knotted 1 homeobox 2)
- SYNDIG1 (synapse differentiation inducing 1)
- RPS4Y1 (ribosomal protein S4 Y-linked 1)
- ZZEF1 (zinc finger ZZ-type and EF-hand domain containing 1)
- CEACAM5 (CEA cell adhesion molecule 5)
- TTLL4 (tubulin tyrosine ligase like 4)
- LRP6 (LDL receptor related protein 6)
- ATAT1 (alpha tubulin acetyltransferase 1)
- FAM184A (family with sequence similarity 184 member A)
- PAX9 (paired box 9)
- SOX15 (SRY-box transcription factor 15)
- PARVA (parvin alpha)
- USP34 (ubiquitin specific peptidase 34)
- RASAL1 (RAS protein activator like 1)
- FBXL7 (F-box and leucine rich repeat protein 7)
- FOS (Fos proto-oncogene, AP-1 transcription factor subunit)
- TPSG1 (tryptase gamma 1)
- CDK13 (cyclin dependent kinase 13)
- FN1 (fibronectin 1)
- GRIK5 (glutamate ionotropic receptor kainate type subunit 5)
- SNPH (syntaphilin)
- C5AR2 (complement C5a receptor 2)
- RAB40C (RAB40C, member RAS oncogene family)
- MLN (motilin)
- CXCR4 (C-X-C motif chemokine receptor 4)
- GIPR (gastric inhibitory polypeptide receptor)
- NMT1 (N-myristoyltransferase 1)
- SLC6A2 (solute carrier family 6 member 2)
- GRIP2 (glutamate receptor interacting protein 2)
- ALOX5AP (arachidonate 5-lipoxygenase activating protein)
- NPHP1 (nephrocystin 1)
- AP2A2 (adaptor related protein complex 2 subunit alpha 2)
- ARHGEF28 (Rho guanine nucleotide exchange factor 28)
- LILRB3 (leukocyte immunoglobulin like receptor B3)
- RIMS3 (regulating synaptic membrane exocytosis 3)
- TESMIN (testis expressed metallothionein like protein)
- CCDC71 (coiled-coil domain containing 71)
- ARL3 (ARF like GTPase 3)

Decreased expression (97):
- ALOX12P2 (arachidonate 12-lipoxygenase pseudogene 2)
- ANXA1 (annexin A1)
- ARID3A (AT-rich interaction domain 3A)
- ATAD5 (ATPase family AAA domain containing 5)
- ATF3 (activating transcription factor 3)
- ATP7B (ATPase copper transporting beta)
- AZI2 (5-azacytidine induced 2)
- BBS7 (Bardet-Biedl syndrome 7)
- BMP4 (bone morphogenetic protein 4)
- C1orf105 (chromosome 1 open reading frame 105)
- CFD (complement factor D)
- CIDEC (cell death inducing DFFA like effector c)
- CLSPN (claspin)
- CLUHP3 (CLUH pseudogene 3)
- CNGB3 (cyclic nucleotide gated channel subunit beta 3)
- CSRP2 (cysteine and glycine rich protein 2)
- CTDP1 (CTD phosphatase 1)
- DCAF16 (DDB1 and CUL4 associated factor 16)
- DDX6 (DEAD-box helicase 6)
- DGCR11 (DiGeorge syndrome critical region gene 11)
- DNAJC24 (DnaJ heat shock protein family (Hsp40) member C24)
- ECI2 (enoyl-CoA delta isomerase 2)
- EFNA3 (ephrin A3)
- ERN1 (endoplasmic reticulum to nucleus signaling 1)
- FAIM (Fas apoptotic inhibitory molecule)
- FBXO3 (F-box protein 3)
- FRS2 (fibroblast growth factor receptor substrate 2)
- GABPA (GA binding protein transcription factor subunit alpha)
- GNAZ (G protein subunit alpha z)
- GNG4 (G protein subunit gamma 4)
- HIVEP1 (HIVEP zinc finger 1)
- HSPA2 (heat shock protein family A (Hsp70) member 2)
- IRX4 (iroquois homeobox 4)
- KCNMB3 (potassium calcium-activated channel subfamily M regulatory beta subunit 3)
- KLF3 (KLF transcription factor 3)
- KLHL21 (kelch like family member 21)
- LIG4 (DNA ligase 4)
- LIN7A (lin-7 cell polarity scaffold A)
- LRFN3 (leucine rich repeat and fibronectin type III domain containing 3)
- LRRC8E (leucine rich repeat containing 8 VRAC subunit E)
- MED18 (mediator complex subunit 18)
- MEFV (MEFV innate immunity regulator, pyrin)
- MEIS2 (Meis homeobox 2)
- MINDY3 (MINDY lysine 48 deubiquitinase 3)
- MNT (MAX network transcriptional repressor)
- MTCL1 (microtubule crosslinking factor 1)
- MYO1D (myosin ID)
- NDE1 (nudE neurodevelopment protein 1)
- NFE2L3 (NFE2 like bZIP transcription factor 3)
- NOD1 (nucleotide binding oligomerization domain containing 1)
- NOTCH1 (notch receptor 1)
- NSUN3 (NOP2/Sun RNA methyltransferase 3)
- PCDHA6 (protocadherin alpha 6)
- PDK1 (pyruvate dehydrogenase kinase 1)
- PECR (peroxisomal trans-2-enoyl-CoA reductase)
- PLD2 (phospholipase D2)
- PMCH (pro-melanin concentrating hormone)
- POLR1G (RNA polymerase I subunit G)
- PRELID3A (PRELI domain containing 3A)
- PRMT7 (protein arginine methyltransferase 7)
- PRPH (peripherin)
- PYCR3 (pyrroline-5-carboxylate reductase 3)
- REPS2 (RALBP1 associated Eps domain containing 2)
- RFNG (RFNG O-fucosylpeptide 3-beta-N-acetylglucosaminyltransferase)
- RGL2 (ral guanine nucleotide dissociation stimulator like 2)
- RGS19 (regulator of G protein signaling 19)
- RHPN1-AS1 (RHPN1 antisense RNA 1)
- RNF2 (ring finger protein 2)
- RPAP1 (RNA polymerase II associated protein 1)
- SLC25A21 (solute carrier family 25 member 21)
- SLC26A2 (solute carrier family 26 member 2)
- SLC2A6 (solute carrier family 2 member 6)
- SMCO4 (single-pass membrane protein with coiled-coil domains 4)
- SMPD2 (sphingomyelin phosphodiesterase 2)
- SMUG1 (single-strand-selective monofunctional uracil-DNA glycosylase 1)
- SNAPC2 (small nuclear RNA activating complex polypeptide 2)
- SNORA21 (small nucleolar RNA, H/ACA box 21)
- SNX16 (sorting nexin 16)
- SOX12 (SRY-box transcription factor 12)
- SPRYD7 (SPRY domain containing 7)
- STXBP2 (syntaxin binding protein 2)
- TET3 (tet methylcytosine dioxygenase 3)
- THNSL1 (threonine synthase like 1)
- TLN1 (talin 1)
- TMA16 (translation machinery associated 16 homolog)
- TMEM267 (transmembrane protein 267)
- TRMT13 (tRNA methyltransferase 13)
- TRMT2A (tRNA methyltransferase 2A)
- USP36 (ubiquitin specific peptidase 36)
- ZBTB48 (zinc finger and BTB domain containing 48)
- ZC3H3 (zinc finger CCCH-type containing 3)
- ZNF165 (zinc finger protein 165)
- ZNF226 (zinc finger protein 226)
- ZNF248 (zinc finger protein 248)
- ZNF552 (zinc finger protein 552)
- ZNHIT2 (zinc finger HIT-type containing 2)
- ZSCAN31 (zinc finger and SCAN domain containing 31)
